Tumor cell survival in an immunodeficient host in 4T1, SCID BALB/c host
Mus musculus, BioGRID ORCS

Hit genes are significantly depleted upon KO in a tumor sample grown in immunocompromised hosts

Cells: 4T1 (Breast Adenocarcinoma Cell Line)
Setup: Implantation to Mouse Model, SCID BALB/c host
Phenotype: tumorigenicity
Library: Mouse druggable genome (Elledge, 2021) (CRISPRn, knockout, Cas9)
Format: in vivo, negative selection
Genes scored: 7253
Analysis: MaGeCK
Hit criterion: Score.4 (FDR) < 0.1
Study: Martin TD (2021), PMID 34529489

Hits (282):
Mocs3, Yars2, Sepsecs, Fars2, Trmt61a, Hsd17b10, Gnai2, Uba2, Itgb1, Adar, Ppp4c, Mars2, Ears2, Gatc, Pgrmc2, Mrpl37, Mgat1, Fdxr, Pars2, Seh1l, Ak2, Mettl1, Nsmce1, Naa20, Pgs1,
Pop7, Gapdh, Aars2, Dhps, Gpaa1, Pggt1b, Sod1, Urod, B3galt6, Mogs, Hus1, Hemk2, Gatb, Rad51, Cpox, Txnrd1, Vps45, Actr3, Ndufs2, Dars2, Cdk6, Pigl, Dolk, Cox17, Dtymk,
Fntb, Polg, Ppa2, Arf1, Trmu, Hdac3, Tada3, Slc25a26, Sae1, Tsen2, Tufm, Uqcrc1, Dpm1, Nars2, Uqcr10, Top3a, Pigu, Rars2, Arpc3, Mettl14, Wars2, Rack1, Atp6ap1, Supv3l1, Arpc4,
Guk1, Sars2, Ccnd1, Pi4kb, Tyms, Ldha, Rpp21, Mcm4, Mrps30, Eif2ak4, Napg, Sptlc2, Metap1, Ppp2r1a, Csk, Pygo2, Ggps1, Elp3, Raf1, Pkn2, Dbr1, Pigm, Mcm7, Pi4ka, Arpc5,
Gfm2, Nae1, Ptpmt1, Brap, Dhx38, Ppia, Pnkp, Cox11, Ptpa, Pigt, Pold2, Snf8, Alg6, Csnk2b, Prim2, Fzr1, Hnrnpu, Txnl4b, Sephs1, Dnm2, Pikfyve, Lars2, Rpn2, Actr2, Ciao1,
Myc, Polrmt, Dpm2, Ppp1r8, Exosc1, Timm17a, Metap2, Trub2, Pet117, Dolpp1, Usp5, Sp140, Vhl, Mcm5, Ubr4, Ppa1, Pwp1, Lasp1, Dkc1, Ilk, Furin, Fbxw11, Cog7, Birc5, Hspd1,
Rcl1, Gphr, Xylt2, Thg1l, Psmd4, Adam33, Cycs, Arl2, Pak4, Cog3, Ndufa1, Cdk4, Ddx1, Chaf1a, Atp5f1b, Mrpl44, Osgep, Qrsl1, Upf1, Pik3ca, Dhx9, Fen1, Lrr1, Atp5po, Ppp1ca,
Bud23, Atad1, Alg1, Atp5pb, Nup133, Ppp2r2a, Atpaf2, Arl4c, Mtor, Polr1e, Trio, Atp6v0a2, Sod2, Rpp14, Tomm40, Ndufa8, Tcof1, Kat14, Adat2, Gfm1, Rfc5, Nrdc, Mettl3, Get1, Atp5f1a,
Dnase1l3, Ppp1cb, Eif3h, Exosc4, Trim28, Ndor1, Vkorc1l1, Txn2, Prkar1a, Rac1, Pole3, Ndufb9, Arpc2, Racgap1, Ppp1r12a, Slc7a6, Ptpn11, Pigf, Rpl19, S1pr2, Oxsm, Mcm2, Mfn2, Cog2, Sos1,
Atp5mg, Sbno1, Stk11, Wdr5, Nmt1, Pop5, Naa10, Ercc2, Qpctl, Cops4, Tap1, Atp6ap2, Uhrf1, Hspe1, Gspt1, Gtf3c4, Polr3h, Itga5, Chmp7, Ptpn9, Dcaf13, Atrip, Prpf19, Clcc1, Itln1,
Ndufc2, Atp5f1c, Naa15, Aasdhppt, Tars2, Brpf1, Plk4, Sgf29, Fech, Ube2l3, Arfrp1, Mcm3, Mtx2, Bub1b, Rbbp4, Kifc1, Rpp40, Anapc10, Eif4b, Ppie, Atp6v1g1, Nfs1, Tle3, Dhfr, Cdc26,
Atp5mf, Sptlc1, Ube2i, Alg10, Skic8, Rhog, Cyc1
